Organism: Homo sapiens
Source: Harmonizome dataset Carcinogenome Chemical Perturbation Carcinogenicity Signatures
Set type: small molecule perturbation
Association: gene-small molecule perturbation associations by differential expression of gene following small molecule perturbation
Measurement: gene expression by L1000 assay

Increased expression (77):
MLLT11, CHMP6, KCNK1, INPP4B, NANOS3, EPHB2, HERC6, ST3GAL5, PEX11A, STK10, ADGRE5, MYLK, E2F2, SYCP2, PRKCH, ABCC5, INSIG1, SLC75A1, IKZF1, FZD7, MSRA, ADRB2, TBKBP1, EVA1B, NUP133,
MAP7, DCUN1D4, CCNF, SYTL2, GPATCH8, DDX46, SIPA1, ANO1, JADE2, SFTPB, WWC3, TBCA, POMP, SLC27A3, RAB21, WNT16, XAB2, ETS1, NKX3-2, NSMF, STXBP1, NLRP4, CRAT, ARID4B, LDLRAD4,
CYCS, ATP5ME, SRPK3, KDM5A, ETNK2, TBK1, PROCR, F7, NDOR1, CSDC2, CD72, SORBS3, SOX12, COL10A1, RAB1B, ITGA5, FKBP10, SLC5A5, HIF1A, PHKA1, EZH2, MLYCD, KIF18B, RSF1, FHOD1,
GRN, GTF2E2

Decreased expression (60):
TLR4 TARBP1 ARID5B CCNB2 YTHDF1 LDHD CAB39 EIF5 DNM1L SPAG4 PSRC1 LOC124907782 NRIP1 PKIG TLCD3A CCDC92 SLC7A5 CCNB1 TCTN1 EXT1 DERA GET1 STMN1 TBC1D31 SLC1A4
CETN2 IPO13 PAPSS1 DYRK3 ITGB1BP1 CBR1 SLC18A2 RSU1 TIMM17B PECR TOR3A DNMT1 CLTB PPP1R7 POLR3B SMPD3 FKBP14 HMOX1 HEY1 TXNL4B BLCAP WARS1 LOC124900388 COPS5 MACROH2A2
HDAC4 CYREN MNS1 SLC25A14 FOXJ1 PPOX CTNNA2 CBY1 PHLDA3 SLC37A4

Set: CRCGN014_HEPG2_3H:L12
emodin 20.0 um perturbation at 3 h in HEPG2 (Carcinogenome)
